Organism: Homo sapiens
Source: Harmonizome dataset Tahoe Therapeutics Tahoe 100M Perturbation Atlas
Set type: drug perturbation
Association: gene-drug perturbation associations by differential expression of gene following drug perturbation
Measurement: gene expression by RNA-seq

Increased expression (100):
LMO7, EXT1, TNFRSF21, ADARB1, HSP90B1, ZSWIM6, NTN4, SMAD3, ABTB2, PDLIM5, ERRFI1, IGF2BP2, HIVEP2, INTS6, DPP4, KRT20, TMEM65, DNAJC3, CCNYL1, TLE4, APLP2, NCEH1, PELI1, RASEF, DST,
MBNL2, CEMIP2, NEDD4L, PDIA3, EXPH5, SGMS2, HSPA5, PPP1R15A, SAMD4A, VCL, HSPH1, SLC7A11, DCBLD2, TJP1, ATXN1, EEPD1, ERN1, AFF1, FBXO32, FOSB, ANKRD36C, TXNRD1, HYOU1, ARIH1, NEBL,
LURAP1L, ARHGAP29, PDIA4, EFNB2, MARCHF3, NFAT5, ARHGAP32, SIK3, IFRD1, ARHGAP42, SEL1L, DUSP16, GCLC, USP53, RND3, TES, HSPA8, ANXA1, IMMP2L, FOXO3, PCCA, DSCAM, NEDD9, SUCO, TSC22D2,
FAM107B, EPS8, TOP1, PIK3R3, SMURF2, KDM6A, FAM13A, MYOF, ATF3, FAM135A, EZH2, EHF, RIGI, EPB41L5, PRKN, SLC9D1, ZC3HAV1, ZCCHC7, ACVR1, GLCCI1, STX3, SPTBN1, GAREM1, C3orf52, ADGRG6

Decreased expression (100):
NDRG1, SLC45A4, GAPDH, ACTN4, SLC12A2, AHNAK, PTMA, NECTIN2, LYZ, TPT1, FTL, ITPKC, RPS6, ATP1B1, SCD, ABCC3, ACTG1, WASF2, B4GALT5, MYH14, GMDS, FRY, PLAUR, ARL6IP1, LDHA,
KRT18, STK24, POTEF, JUP, RPS19, TMSB10, RPLP1, TBL1XR1, FTH1, ZMYND8, LOC112694756, TOP2A, PTK2, LOC102724023, WWC1, ELF3, PABPC1, EGR1, KLF3, PGK1, RPS8, RPL23, SEMA4B, MKI67, CCSER1,
RAD21, DIAPH2, DNM2, CAMK2D, C6orf132, NAALADL2, ACACA, ZBTB20, ETV6, ID1, NIBAN2, ST14, ANXA2, PTPRF, RRBP1, RPS21, KRT19, RPS24, SNTB1, PRELID2, ITGB4, CA12, MAML3, S100A6, RPS12,
RPS11, SLC2A1, SERPINA1, PATJ, KLF10, RPL27A, KIAA0232, RPS3, RPL34, SLC7A1, RPS5, ANXA11, RPLP2, YWHAZ, LRRFIP1, CTTNBP2NL, RPL26, TMC5, EIF1, SIPA1L3, RHPN2, S100A10, SULT2B1, EZR, RPS13

Gene list: Mitoxantrone (dihydrochloride)_HT-29
Mitoxantrone (dihydrochloride) perturbation in HT-29 cell line (Tahoe Therapeutics)
